AURKA.AURKB.AURKC.FGFR1.NTRK1.RET.SLK CPC013 VCAP 24H:BRD-K07881437-001-01-2:10
Homo sapiens, KEA3, L1000FWD kinase drug targets library

Content: genes that change under drugs that target the kinase (L1000)

Genes (468):
GPX1, PDE4DIP, CD24, TGFA, CNN3, VPS72, FEZ1, PRDX2, FGF1, TYMS, RGS4, LBH, SP110, MGP, TECR, CP, CLC, IDS, SLC4A4, TUBB2A, ABLIM1, CALU, POLR2J, EIF1AY, MCM5,
LMO2, OPHN1, NEAT1, PRNP, LRRC17, RHOQ, NVL, TENT5C, H1-2, VGLL1, IFI27, HOXA10, ME2, LAT2, ACTA2, HMGCS1, FXYD2, SCUBE2, IMPA2, PDXK, FAIM2, SULF1, MTUS1, TBL1X, KANK1,
H2BC5, ADGRA3, IGFBP5, ZBTB38, FOXG1, IFIT5, IL3RA, ABCF1, ATF4, IFIT1, MACF1, FBXL5, EFEMP1, CDC45, FZD6, RRM2, ISCA1, PLAC8, RUFY3, WNK1, SH3BGRL, HSPA2, MAFB, VCAN, FMO2,
PLEKHB2, CDK1, FLOT1, TGM2, SERPINB2, SCAMP1, SP100, MCM7, ACD, MT1M, RFX5, MBOAT7, MCM3, INHBA, DUSP3, ZNF274, GATAD1, CHI3L1, EIF1AX, LGMN, CKAP4, ITGA4, HMGB3, ATP5MC3, VSIG4,
TCN1, CD55, NOTCH3, CEACAM6, TOX, LOXL1, PNKP, PTN, CENPU, SEC63, SUB1, G0S2, PRKX, IL6ST, LXN, LUM, CYP3A5, BAX, ELAVL1, EDNRA, P2RX5, MMP1, FAM234B, HHEX, STAB1,
TMEM255A, EBP, CYP26B1, PCCB, MAP2K3, RAB2A, COMP, COL1A1, IFI16, GOLGA8A, PAXIP1, GTPBP8, FGB, PTPN13, HOPX, GPI, CBS, IGFBP2, PLAAT4, RPL37A, FOS, MID1, RSAD2, ASNS, TFF1,
LTF, THBS2, SWAP70, PRELP, PLPP2, PUDP, KPNB1, PKD1P1, CCNA2, ENC1, SOBP, MID1IP1, GALC, FGFR2, KDM5D, RCN3, PLAGL1, ELANE, TCF7L2, COL5A2, COL4A5, SERPINB9, MS4A1, LMO4, SLAMF1,
KLF5, VAV3, SC5D, CX3CR1, RFNG, ENDOD1, IGHM, LYZ, SMARCA2, MLPH, ATP2C1, MSN, OAT, SEPTIN2, ENTREP1, LYL1, PSAT1, WWP1, S100P, WIPF2, DYNC1LI2, CALB1, LIPA, BZW1, TLK2,
TNFSF10, COL5A1, TSPYL5, KCNN4, COL6A1, PTP4A2, GLIPR1, EIF4EBP1, PCYOX1, HIC2, TMT1A, STK17A, NXN, GATM, PDZD8, POSTN, YWHAE, SEPTIN11, DUT, DNAJC6, IGFBP3, JUN, MRTFB, WASHC4, OLFML2B,
FHOD3, NAT1, DLK1, TOP1, ATP1B1, BGN, COL13A1, CHI3L2, MUC5B, CFD, NENF, SMC4, TBC1D31, SMC1A, KRT15, BEX1, RBP1, IKBKE, USP1, CFH, BCL2, SYPL1, RAB27A, MAP1B, PXN,
OSR2, JMJD6, PHGDH, CKS1B, LAPTM4B, PGK1, DDX24, PCLAF, CARHSP1, AZU1, HEBP1, CDH3, SPAG16, CHEK1, PIGB, CTNNB1, RNH1, SYNM, MYBL1, PLBD1, PCOLCE, TWIST1, TIMP3, CNDP2, PLK4,
COL10A1, CXCL9, BCL11A, QKI, GATA3, DICER1, B4GALT6, ACKR3, KIF20A, PALLD, CSDE1, EPHA3, OLFM4, SMURF2, PROM1, NASP, GRB14, KAT2B, PPP1CB, GALNT6, NR1D2, DCN, RIOK3, PERP, COL4A1,
STAT5B, FZD7, ELAPOR1, MYLIP, APOD, RBPJ, S100A8, NPY1R, TLR4, KCTD12, CLU, COBLL1, ENO1, GLG1, DLD, HLA-DOB, RAP2A, TGFBR2, HOXC6, MCM6, PCNA, DHRS3, RDX, SRC, LRRN3,
ENPP4, AGR2, UBE2I, FGFR3, SLC5A6, AARS1, XIST, MNT, PLIN2, PDGFRB, KIZ, KRT17, SNCA, ARL6IP5, STEAP1, CBR3, CNTNAP2, B4GALT1, PIK3C3, NCK2, TRIB2, DNTTIP2, PTGIS, DEGS1, PLAT,
PEG3, BBX, SLPI, MED16, ALB, DBI, KLHL7, BMP2, ITGA3, GULP1, MAFF, GMPR, VIM, SERPINH1, GAS7, RPIA, VCAM1, PDCD6, PPL, NTS, STUB1, AP1S2, SGCB, SDC2, GABRP,
LYN, DDX3Y, EIF2AK2, EPHB2, NPIPA1, DPYD, BRD2, RAP1GAP, SDC4, SSPN, TNPO1, VGLL4, UBE3C, SLC7A11, RAD23B, PTP4A3, CEP350, GPR171, ISG20, GINS2, MYO1D, MAPK13, DYNLT3, NAV2, CFB,
ID4, VLDLR, APLP2, CPQ, TAOK3, SCD5, CLDN18, SAT1, AUTS2, TUSC3, CPD, OXTR, ASS1, CELF2, GCNT3, GALNT10, OAS2, TNFRSF10B, MINDY1, GCA, FST, NRIP3, ANXA1, SORBS3, QSOX1,
ADAMTS1, NBL1, RCN1, AZGP1, PACSIN3, IGFBP7, ALDH18A1, CXCL6, ING2, PGD, TFF3, ODC1, CTSG, C1QB, SPTBN1, MT1E, ITPR1, NFATC3, MCM10, CDH11, CTSE, XAF1, ADK, CD59, MBP,
SCGB2A2, MBD4, SERPINA1, KDELR3, AKR1C2, FOXO1, NAP1L2, TSPAN4, MTMR11, SERPINA3, TRAPPC2L, IRF9, HCAR3, ADD3, WNT5A, PTPRN2, CEACAM5, RBP4
